AF-06-AY37_1uM
Homo sapiens, Harmonizome dataset NIBR DRUG-seq U2OS MoA Box Gene Expression Profiles

Dose=1uM, 3-(1,2,3,4-Tetrahydro-carbazol-9-yl)-propionic acid (Novartis, 778449)

Link: https://pubchem.ncbi.nlm.nih.gov/compound/778449
Set type: drug perturbation
Association: gene-drug perturbation associations by differential expression of gene following drug perturbation
Measurement: gene expression by RNA-seq

Increased expression (12):
- NONO (non-POU domain containing octamer binding)
- EIF3H (eukaryotic translation initiation factor 3 subunit H)
- DHRS2 (dehydrogenase/reductase 2)
- MRPL37 (mitochondrial ribosomal protein L37)
- DHPS (deoxyhypusine synthase)
- SURF1 (SURF1 cytochrome c oxidase assembly factor)
- SF3B6 (splicing factor 3b subunit 6)
- DAD1 (defender against cell death 1)
- RBM3 (RNA binding motif protein 3)
- RPL8 (ribosomal protein L8)
- RPL27A (ribosomal protein L27a)
- RNASEK (ribonuclease K)

Decreased expression (3):
- SLC35E1 (solute carrier family 35 member E1)
- MOCS3 (molybdenum cofactor synthesis 3)
- KHDC1 (KH domain containing 1)
